Gene list: BA-69-DU95_0.1uM
Species: Homo sapiens
Database: Harmonizome dataset NIBR DRUG-seq U2OS MoA Box Gene Expression Profiles
Description: Dose=0.1uM, Doconexent, PPARalpha Agonists targeting PPARA (Novartis, 445580)
Link: https://pubchem.ncbi.nlm.nih.gov/compound/445580
Set type: drug perturbation
Association: gene-drug perturbation associations by differential expression of gene following drug perturbation
Measurement: gene expression by RNA-seq

Increased expression (30):
RPS14, BUD31, ELOB, COX5B, RPL35, LAMTOR4, LGALS1, ATOX1, RPL18, NDUFB7, RPL8, RPS15, HSPB1, C12orf57, RPL30, RPS9, PSMB6, NDUFA2, NDUFA11, RPS3, C19orf33, UQCR11, CISD3, COX8A, UBB,
TIMP1, EIF6, RPS5, LSM7, C19orf81

Decreased expression (3):
ZSCAN29, SPTLC1, CLOCK
